# CPC002 VCAP 24H-aloisine a-10.0

Organism: Homo sapiens
Source: Enrichr library LINCS L1000 Chem Pert
Set type: genes differentially expressed after treatment with a drug or compound
Resource: https://clue.io/

Up-regulated or higher (41):
- ABR (ABR activator of RhoGEF and GTPase)
- ALDH18A1 (aldehyde dehydrogenase 18 family member A1)
- ALG12 (ALG12 alpha-1,6-mannosyltransferase)
- AMBRA1 (autophagy and beclin 1 regulator 1)
- ARHGAP25 (Rho GTPase activating protein 25)
- ASAH1 (N-acylsphingosine amidohydrolase 1)
- BTF3P11 (basic transcription factor 3 pseudogene 11)
- CCDC85B (coiled-coil domain containing 85B)
- CCL5 (C-C motif chemokine ligand 5)
- CCND2 (cyclin D2)
- CD24 (CD24 molecule)
- CEP104 (centrosomal protein 104)
- CHMP6 (charged multivesicular body protein 6)
- CYLC1 (cylicin 1)
- CYP51A1 (cytochrome P450 family 51 subfamily A member 1)
- DDX19A (DEAD-box helicase 19A)
- DENR (density regulated re-initiation and release factor)
- DGCR6L (DiGeorge syndrome critical region gene 6 like)
- DYNC2LI1 (dynein cytoplasmic 2 light intermediate chain 1)
- EHMT1 (euchromatic histone lysine methyltransferase 1)
- ELP1 (elongator acetyltransferase complex subunit 1)
- EPOR (erythropoietin receptor)
- ERG (ETS transcription factor ERG)
- FAH (fumarylacetoacetate hydrolase)
- GNL3L (G protein nucleolar 3 like)
- GOLPH3 (golgi phosphoprotein 3)
- H3C11 (H3 clustered histone 11)
- ICMT (isoprenylcysteine carboxyl methyltransferase)
- KIAA0485
- KIFBP (kinesin family binding protein)
- LAGE3 (L antigen family member 3)
- MTCL1 (microtubule crosslinking factor 1)
- NRG1 (neuregulin 1)
- P2RY2 (purinergic receptor P2Y2)
- PSMG1 (proteasome assembly chaperone 1)
- SLC14A2 (solute carrier family 14 member 2)
- SYK (spleen associated tyrosine kinase)
- TNIP1 (TNFAIP3 interacting protein 1)
- URI1 (URI1 prefoldin like chaperone)
- XBP1 (X-box binding protein 1)
- ZSCAN12 (zinc finger and SCAN domain containing 12)

Down-regulated or lower (74):
- ABCB6 (ATP binding cassette subfamily B member 6 (LAN blood group))
- ADAMTS7 (ADAM metallopeptidase with thrombospondin type 1 motif 7)
- ADH5 (alcohol dehydrogenase 5 (class III), chi polypeptide)
- AKAP13 (A-kinase anchoring protein 13)
- AKT1 (AKT serine/threonine kinase 1)
- ALDH1A2 (aldehyde dehydrogenase 1 family member A2)
- ANK1 (ankyrin 1)
- ANKRA2 (ankyrin repeat family A member 2)
- ARHGAP33 (Rho GTPase activating protein 33)
- ASMT (acetylserotonin O-methyltransferase)
- ATF7IP (activating transcription factor 7 interacting protein)
- ATP2A3 (ATPase sarcoplasmic/endoplasmic reticulum Ca2+ transporting 3)
- ATP2C1 (ATPase secretory pathway Ca2+ transporting 1)
- ATP6V0A1 (ATPase H+ transporting V0 subunit a1)
- ATRAID (all-trans retinoic acid induced differentiation factor)
- BAX (BCL2 associated X, apoptosis regulator)
- BAZ2A (bromodomain adjacent to zinc finger domain 2A)
- BCLAF1 (BCL2 associated transcription factor 1)
- BET1 (Bet1 golgi vesicular membrane trafficking protein)
- BMAL1 (basic helix-loop-helix ARNT like 1)
- CA12 (carbonic anhydrase 12)
- CALU (calumenin)
- CASP10 (caspase 10)
- CD33 (CD33 molecule)
- CDKN2D (cyclin dependent kinase inhibitor 2D)
- CEP76 (centrosomal protein 76)
- CGRRF1 (cell growth regulator with ring finger domain 1)
- CHRD (chordin)
- CLEC7A (C-type lectin domain containing 7A)
- CLU (clusterin)
- CMAS (cytidine monophosphate N-acetylneuraminic acid synthetase)
- CNTNAP2 (contactin associated protein 2)
- CTBP2 (C-terminal binding protein 2)
- CTDSPL (CTD small phosphatase like)
- CTSS (cathepsin S)
- DCTD (dCMP deaminase)
- DDR1 (discoidin domain receptor tyrosine kinase 1)
- DHRS12 (dehydrogenase/reductase 12)
- EIF3G (eukaryotic translation initiation factor 3 subunit G)
- EIF5A (eukaryotic translation initiation factor 5A)
- EIF5B (eukaryotic translation initiation factor 5B)
- ETAA1 (ETAA1 activator of ATR kinase)
- ETHE1 (ETHE1 persulfide dioxygenase)
- F11R (F11 receptor)
- FN1 (fibronectin 1)
- GOSR2 (golgi SNAP receptor complex member 2)
- GPER1 (G protein-coupled estrogen receptor 1)
- GRM1 (glutamate metabotropic receptor 1)
- HAX1 (HCLS1 associated protein X-1)
- HBB (hemoglobin subunit beta)
- IGFBP1 (insulin like growth factor binding protein 1)
- KARS1 (lysyl-tRNA synthetase 1)
- KCNJ13 (potassium inwardly rectifying channel subfamily J member 13)
- KCNK1 (potassium two pore domain channel subfamily K member 1)
- LHCGR (luteinizing hormone/choriogonadotropin receptor)
- LILRB3 (leukocyte immunoglobulin like receptor B3)
- LRBA (LPS responsive beige-like anchor protein)
- MEST (mesoderm specific transcript)
- MOG (myelin oligodendrocyte glycoprotein)
- MYO10 (myosin X)
- NUP210 (nucleoporin 210)
- P2RY13 (purinergic receptor P2Y13)
- PAK4 (p21 (RAC1) activated kinase 4)
- PIGB (phosphatidylinositol glycan anchor biosynthesis class B)
- PKP3 (plakophilin 3)
- PLS1 (plastin 1)
- PRC1 (protein regulator of cytokinesis 1)
- PRLH (prolactin releasing hormone)
- PROS1 (protein S)
- RETREG2 (reticulophagy regulator family member 2)
- SEC61A2 (SEC61 translocon subunit alpha 2)
- SMARCA4 (SWI/SNF related BAF chromatin remodeling complex subunit ATPase 4)
- SPINK2 (serine peptidase inhibitor Kazal type 2)
- TCF12 (transcription factor 12)
